HNRNPH3
Homo sapiens, CM4AI KOLF21J CRISPRi Gene Perturbation Atlas, Harmonizome

Up-regulated genes (274):
ASB15, RNF222, SLC25A25, SV2C, SPMAP1, FBRSL1, KNG1, DPEP2, NYX, ATP13A5, POU4F1, LRIT3, SLC17A8, TMEM42, FOXA2, CD69, HEXA, ALG12, MUC6, SDHA, WDR46, FAM167A, MYF6, TPR, ASIC3,
SPACA9, GRIK4, LHX2, SERPIND1, ACP7, MAEL, PARD6B, ANKRD34A, IRF8, GMPPA, PCDHB4, MTA2, CSTA, MSX1, LAMB3, C16orf78, NDST1, PDIA3, KLHL34, SLC12A3, KCND1, ARHGEF33, PLAAT2, LRRC43, IRGM,
ZNF490, SPATA3, DCT, S100A14, C20orf204, SLC28A2, SPEM1, ACBD4, VIT, PPP1R35, LGALS4, ANKRD16, RGCC, BTK, TBC1D26, FMNL3, GNG13, SLC22A9, ATG4A, MS4A15, GYS2, RAP2B, CCR3, SRP72, ANKMY2,
CYP4F22, INTS14, PIP4K2B, OR7A17, SSTR5, SLC6A4, MYO18A, LOXL4, ISL2, ST6GALNAC2, CMTM5, LRRC55, CALHM5, LRTM2, SATB1, INHBC, CBY2, OR9K2, MC1R, S100P, PTPN22, UCP3, NSG2, UBE2QL1, PDCD1,
ZNF649, NOTCH1, ENPEP, CEACAM21, CEP72, RPL27, SLC17A1, MAPK8IP2, PAGE4, ZNF563, GRM6, SLC39A12, ETV7, NECTIN4, KHDC3L, PMS2, CXADR, FCRL5, GABRA4, HHIPL2, CALCR, CD28, THSD7A, KDM2B, PIK3C2G,
TRAPPC3L, MRPL38, ITK, DENND6A, FAM90A26, HCN2, TGM4, APBB1IP, CDRT15L2, WFDC11, NUTM2D, TRPM8, LRRC32, RGR, SAMD11, GJB5, RAX, UBE2V2, EXTL1, PARP11, ERVW-1, TP53INP1, FIMP1, CIMAP1A, DDX4,
GAD1, EBF3, VWA5B2, ZNF679, NMUR1, MYO1G, XCL1, SDR9C7, SPINK9, ATP2B3, RAMACL, ZNF574, ADRA1A, PABPC1L2B, CD6, CERS4, COLEC10, MEOX1, PCDHGA4, OR52N2, SLC37A2, NUCB2, DRD2, CCDC191, FOXS1,
RPE, NRIP2, CNN1, UBA7, VMO1, MBD3L1, SIGLEC11, LMNTD1, GOLGA8K, PRRT1B, CARD18, ALDH3B2, SGPP2, GLT6D1, CSTL1, PSG9, CFAP97D2, RTL8C, TBR1, APCDD1L, SH2D1B, DNAH12, GBP4, ST3GAL5, OSR2,
EDN1, PCBD2, CTAGE1, HECTD4, ZDHHC16, TNFSF13B, MPIG6B, NXNL1, GABRA1, COL19A1, STMND1, ACKR2, CDK18, CEP295NL, ZNF416, APOL6, OR2A1, VWA7, OR6C2, NT5C1B, PTGER3, TMEM45B, TMA7B, PCDHB10, ANP32A,
HEPACAM2, SH2D6, P2RX3, KRT83, C7orf57, HES3, RSPO1, RDH8, PLET1, KIAA1755, GRM2, FBXL18, GIMAP4, NPFFR1, SMTNL1, C19orf84, P2RX2, LGSN, OC90, ATG4D, TSLP, CLIP4, VSX2, RIOK1, DEFB109B,
ABCG5, EXOC3, TMEM242, SH3TC2, CBLIF, MYL3, KBTBD12, COX7A2L, MS4A5, DUOX2, GP1BB, PKD2L1, MEPE, TSG101, GP1BA, P2RX7, TTC22, TMEM184B, RNF17, LRRC25, NFATC4, SNN, HUS1B, ZNF253
